D-(+)-Glucose
Homo sapiens, Enrichr library Proteomics Drug Atlas 2023

Set type: proteins whose abundance changes after treatment with a compound
Resource: https://www.nature.com/articles/s41587-022-01539-0

Up-regulated or higher (144):
- ABCF1 (ATP binding cassette subfamily F member 1)
- ACTL8 (actin like 8)
- ADCY10 (adenylate cyclase 10)
- ADGRF1 (adhesion G protein-coupled receptor F1)
- AGPAT2 (1-acylglycerol-3-phosphate O-acyltransferase 2)
- ALDH1A1 (aldehyde dehydrogenase 1 family member A1)
- ALG13 (ALG13 UDP-N-acetylglucosaminyltransferase subunit)
- AMMECR1L (AMMECR1 like)
- ANK2 (ankyrin 2)
- ANKRD39 (ankyrin repeat domain 39)
- ARHGAP42 (Rho GTPase activating protein 42)
- ASNSD1 (asparagine synthetase domain containing 1)
- ATAD5 (ATPase family AAA domain containing 5)
- ATXN1L (ataxin 1 like)
- BMPR1A (bone morphogenetic protein receptor type 1A)
- CCDC150 (coiled-coil domain containing 150)
- CCSER1 (coiled-coil serine rich protein 1)
- CEP72 (centrosomal protein 72)
- CHST7 (carbohydrate sulfotransferase 7)
- CNEP1R1 (CTD nuclear envelope phosphatase 1 regulatory subunit 1)
- COMMD2 (COMM domain containing 2)
- COMTD1 (catechol-O-methyltransferase domain containing 1)
- COX10 (cytochrome c oxidase assembly factor heme A:farnesyltransferase COX10)
- CPE (carboxypeptidase E)
- CROCC2 (ciliary rootlet coiled-coil, rootletin family member 2)
- CTNND2 (catenin delta 2)
- CUL9 (cullin 9)
- CYP2U1 (cytochrome P450 family 2 subfamily U member 1)
- DCLRE1B (DNA cross-link repair 1B)
- DDAH2 (DDAH family member 2, ADMA-independent)
- DENND5A (DENN domain containing 5A)
- DIXDC1 (DIX domain containing 1)
- DOP1A (DOP1 leucine zipper like protein A)
- DST (dystonin)
- DYNC2LI1 (dynein cytoplasmic 2 light intermediate chain 1)
- E2F7 (E2F transcription factor 7)
- ELK1 (ETS transcription factor ELK1)
- ENC1 (ectodermal-neural cortex 1)
- ENTR1 (endosome associated trafficking regulator 1)
- ETV6 (ETS variant transcription factor 6)
- EVI5L (ecotropic viral integration site 5 like)
- FABP6 (fatty acid binding protein 6)
- FAM117A (family with sequence similarity 117 member A)
- FAM171B (family with sequence similarity 171 member B)
- FAM50A (family with sequence similarity 50 member A)
- FANCE (FA complementation group E)
- FBXO31 (F-box protein 31)
- FRMPD3 (FERM and PDZ domain containing 3)
- GALNT11 (polypeptide N-acetylgalactosaminyltransferase 11)
- GAS2L1 (growth arrest specific 2 like 1)
- GKAP1 (G kinase anchoring protein 1)
- GOT2 (glutamic-oxaloacetic transaminase 2)
- GPR108 (G protein-coupled receptor 108)
- GRB14 (growth factor receptor bound protein 14)
- GRK6 (G protein-coupled receptor kinase 6)
- GSTZ1 (glutathione S-transferase zeta 1)
- HSH2D (hematopoietic SH2 domain containing)
- HSPA6 (heat shock protein family A (Hsp70) member 6)
- IFT22 (intraflagellar transport 22)
- KCNAB1 (potassium voltage-gated channel subfamily A regulatory beta subunit 1)
- KCTD2 (potassium channel tetramerization domain containing 2)
- KCTD5 (potassium channel tetramerization domain containing 5)
- KIAA0825 (KIAA0825)
- KIF5C (kinesin family member 5C)
- KLHL29 (kelch like family member 29)
- KMT2B (lysine methyltransferase 2B)
- LMBR1 (limb development membrane protein 1)
- LMTK2 (lemur tail kinase 2)
- LTO1 (LTO1 maturation factor of ABCE1)
- MARVELD3 (MARVEL domain containing 3)
- METRN (meteorin, glial cell differentiation regulator)
- MITD1 (microtubule interacting and trafficking domain containing 1)
- MSL2 (MSL complex subunit 2)
- MSL3 (MSL complex subunit 3)
- MSX2 (msh homeobox 2)
- MYH2 (myosin heavy chain 2)
- NAP1L1 (nucleosome assembly protein 1 like 1)
- NFE2L3 (NFE2 like bZIP transcription factor 3)
- PCSK9 (proprotein convertase subtilisin/kexin type 9)
- PDE4DIP (phosphodiesterase 4D interacting protein)
- PDGFC (platelet derived growth factor C)
- PEMT (phosphatidylethanolamine N-methyltransferase)
- PEX16 (peroxisomal biogenesis factor 16)
- PHLPP1 (PH domain and leucine rich repeat protein phosphatase 1)
- PLK4 (polo like kinase 4)
- PLXNB1 (plexin B1)
- PMS1 (PMS1 homolog 1, mismatch repair system component)
- POLE3 (DNA polymerase epsilon 3, accessory subunit)
- POP5 (POP5 ribonuclease P/MRP subunit)
- PPFIBP1 (PPFIB scaffold protein 1)
- PPIL2 (peptidylprolyl isomerase like 2)
- PPP1CC (protein phosphatase 1 catalytic subunit gamma)
- RCBTB1 (RCC1 and BTB domain containing protein 1)
- RFTN1 (raftlin, lipid raft linker 1)
- RGPD8 (RANBP2 like and GRIP domain containing 8)
- RILPL2 (Rab interacting lysosomal protein like 2)
- RIPK4 (receptor interacting serine/threonine kinase 4)
- RNF6 (ring finger protein 6)
- RTL6 (retrotransposon Gag like 6)
- RWDD2A (RWD domain containing 2A)
- SDR16C5 (short chain dehydrogenase/reductase family 16C member 5)
- SHROOM1 (shroom family member 1)
- SLC25A44 (solute carrier family 25 member 44)
- SLC41A3 (solute carrier family 41 member 3)
- SMAD1 (SMAD family member 1)
- SMARCA2 (SWI/SNF related BAF chromatin remodeling complex subunit ATPase 2)
- SNAPC1 (small nuclear RNA activating complex polypeptide 1)
- ST3GAL6 (ST3 beta-galactoside alpha-2,3-sialyltransferase 6)
- STARD13 (StAR related lipid transfer domain containing 13)
- SUCO (SUN domain containing ossification factor)
- TBC1D22B (TBC1 domain family member 22B)
- TCEA2 (transcription elongation factor A2)
- TCEA3 (transcription elongation factor A3)
- TECPR1 (tectonin beta-propeller repeat containing 1)
- TFAP2C (transcription factor AP-2 gamma)
- TICRR (TOPBP1 interacting checkpoint and replication regulator)
- TM7SF2 (transmembrane 7 superfamily member 2)
- TM7SF3 (transmembrane 7 superfamily member 3)
- TMEM175 (transmembrane protein 175)
- TMEM63A (transmembrane protein 63A)
- TNFAIP1 (TNF alpha induced protein 1)
- TPK1 (thiamin pyrophosphokinase 1)
- TRIM14 (tripartite motif containing 14)
- UBL5 (ubiquitin like 5)
- UNC13C (unc-13 homolog C)
- USP37 (ubiquitin specific peptidase 37)
- VAMP8 (vesicle associated membrane protein 8)
- VCPKMT (valosin containing protein lysine methyltransferase)
- VIM (vimentin)
- XIRP2 (xin actin binding repeat containing 2)
- YDJC (YdjC chitooligosaccharide deacetylase homolog)
- ZCCHC14 (zinc finger CCHC-type containing 14)
- ZG16B (zymogen granule protein 16B)
- ZGRF1 (zinc finger GRF-type containing 1)
- ZNF124 (zinc finger protein 124)
- ZNF200 (zinc finger protein 200)
- ZNF263 (zinc finger protein 263)
- ZNF35 (zinc finger protein 35)
- ZNF511 (zinc finger protein 511)
- ZNF536 (zinc finger protein 536)
- ZNF561 (zinc finger protein 561)
- ZNF776 (zinc finger protein 776)
- ZNF799 (zinc finger protein 799)
- ZNF92 (zinc finger protein 92)

Down-regulated or lower (146):
- SGCB (sarcoglycan beta)
- BTBD9 (BTB domain containing 9)
- PDK1 (pyruvate dehydrogenase kinase 1)
- ZBTB14 (zinc finger and BTB domain containing 14)
- S100A14 (S100 calcium binding protein A14)
- KCTD6 (potassium channel tetramerization domain containing 6)
- KATNBL1 (katanin regulatory subunit B1 like 1)
- ATG2A (autophagy related 2A)
- ZNF865 (zinc finger protein 865)
- SLC38A9 (solute carrier family 38 member 9)
- NPTXR (neuronal pentraxin receptor)
- NMNAT3 (nicotinamide nucleotide adenylyltransferase 3)
- FAM177A1 (family with sequence similarity 177 member A1)
- CCNI (cyclin I)
- CDC42EP2 (CDC42 effector protein 2)
- CTHRC1 (collagen triple helix repeat containing 1)
- NF1 (neurofibromin 1)
- PCNX1 (pecanex 1)
- KLHDC8B (kelch domain containing 8B)
- ZNF224 (zinc finger protein 224)
- TMEM64 (transmembrane protein 64)
- PIP (prolactin induced protein)
- FBXO41 (F-box protein 41)
- DENND4B (DENN domain containing 4B)
- CCDC9B (coiled-coil domain containing 9B)
- ABCD1 (ATP binding cassette subfamily D member 1)
- MAP4K4 (mitogen-activated protein kinase kinase kinase kinase 4)
- TIMM22 (translocase of inner mitochondrial membrane 22)
- DMXL2 (Dmx like 2)
- PSEN1 (presenilin 1)
- RNF13 (ring finger protein 13)
- OASL (2'-5'-oligoadenylate synthetase like)
- NDUFAB1 (NADH:ubiquinone oxidoreductase subunit AB1)
- FAM219B (family with sequence similarity 219 member B)
- SERPINE1 (serpin family E member 1)
- C4BPA (complement component 4 binding protein alpha)
- IER2 (immediate early response 2)
- CALHM2 (calcium homeostasis modulator family member 2)
- PABPC1 (poly(A) binding protein cytoplasmic 1)
- HNRNPR (heterogeneous nuclear ribonucleoprotein R)
- ZFP36 (ZFP36 zinc finger CCCH-type)
- SGSH (N-sulfoglucosamine sulfohydrolase)
- UCHL5 (ubiquitin C-terminal hydrolase L5)
- LSM10 (LSM10, U7 small nuclear RNA associated)
- SLC38A7 (solute carrier family 38 member 7)
- SLC6A8 (solute carrier family 6 member 8)
- CLN8 (CLN8 transmembrane ER and ERGIC protein)
- DCLRE1C (DNA cross-link repair 1C)
- MPV17 (mitochondrial inner membrane protein MPV17)
- SEMA3B (semaphorin 3B)
- ATP6V0A1 (ATPase H+ transporting V0 subunit a1)
- ADCK5 (aarF domain containing kinase 5)
- TXNRD3 (thioredoxin reductase 3)
- ACP6 (acid phosphatase 6, lysophosphatidic)
- MFSD6 (major facilitator superfamily domain containing 6)
- ADIRF (adipogenesis regulatory factor)
- LRRC58 (leucine rich repeat containing 58)
- MANEAL (mannosidase endo-alpha like)
- CNNM1 (cyclin and CBS domain divalent metal cation transport mediator 1)
- MANEA (mannosidase endo-alpha)
- TMEM200A (transmembrane protein 200A)
- SLC2A3 (solute carrier family 2 member 3)
- NIPSNAP3A (nipsnap homolog 3A)
- PXMP2 (peroxisomal membrane protein 2)
- SLC4A3 (solute carrier family 4 member 3)
- SIPA1L2 (signal induced proliferation associated 1 like 2)
- SIGIRR (single Ig and TIR domain containing)
- FBXL20 (F-box and leucine rich repeat protein 20)
- CEP112 (centrosomal protein 112)
- GAREM1 (GRB2 associated regulator of MAPK1 subtype 1)
- METTL25 (methyltransferase like 25)
- B4GALT4 (beta-1,4-galactosyltransferase 4)
- CCDC77 (coiled-coil domain containing 77)
- WSB1 (WD repeat and SOCS box containing 1)
- ITGA1 (integrin subunit alpha 1)
- ZNF189 (zinc finger protein 189)
- FBF1 (Fas binding factor 1)
- WWOX (WW domain containing oxidoreductase)
- HBA1 (hemoglobin subunit alpha 1)
- EIF2B4 (eukaryotic translation initiation factor 2B subunit delta)
- ARFGEF3 (ARFGEF family member 3)
- IMMP2L (inner mitochondrial membrane peptidase subunit 2)
- MAP2 (microtubule associated protein 2)
- DUSP5 (dual specificity phosphatase 5)
- MED8 (mediator complex subunit 8)
- NT5E (5'-nucleotidase ecto)
- MRC2 (mannose receptor C-type 2)
- MTRES1 (mitochondrial transcription rescue factor 1)
- ISCA2 (iron-sulfur cluster assembly 2)
- RPAIN (RPA interacting protein)
- ZBTB8A (zinc finger and BTB domain containing 8A)
- KLF4 (KLF transcription factor 4)
- ATP6V1F (ATPase H+ transporting V1 subunit F)
- NFE2L2 (NFE2 like bZIP transcription factor 2)
- GUCD1 (guanylyl cyclase domain containing 1)
- ZSCAN26 (zinc finger and SCAN domain containing 26)
- HLA-F (major histocompatibility complex, class I, F)
- B3GNT3 (UDP-GlcNAc:betaGal beta-1,3-N-acetylglucosaminyltransferase 3)
- ARHGEF4 (Rho guanine nucleotide exchange factor 4)
- WDR20 (WD repeat domain 20)
- HTD2 (hydroxyacyl-thioester dehydratase type 2)
- IGFBP6 (insulin like growth factor binding protein 6)
- ATE1 (arginyltransferase 1)
- ZDHHC12 (zDHHC palmitoyltransferase 12)
- MT2A (metallothionein 2A)
- TPM1 (tropomyosin 1)
- SERF2 (small EDRK-rich factor 2)
- MCRIP1 (MAPK regulated corepressor interacting protein 1)
- PRRG1 (proline rich and Gla domain 1)
- TMEM160 (transmembrane protein 160)
- PPP1R2B (PPP1R2 family member B)
- CKM (creatine kinase, M-type)
- LTN1 (listerin E3 ubiquitin protein ligase 1)
- PPP1R14C (protein phosphatase 1 regulatory inhibitor subunit 14C)
- FAM171A2 (family with sequence similarity 171 member A2)
- HOXB9 (homeobox B9)
- TMSB10 (thymosin beta 10)
- UBL7 (ubiquitin like 7)
- RTN1 (reticulon 1)
- SLC19A2 (solute carrier family 19 member 2)
- TIGD5 (tigger transposable element derived 5)
- TTC17 (tetratricopeptide repeat domain 17)
- ARL6IP6 (ARF like GTPase 6 interacting protein 6)
- ZNF428 (zinc finger protein 428)
- CD82 (CD82 molecule)
- TLE1 (TLE family member 1, transcriptional corepressor)
- ALPK1 (alpha kinase 1)
- ATXN7L1 (ataxin 7 like 1)
- ATG10 (autophagy related 10)
- ICOSLG (inducible T cell costimulator ligand)
- KDM8 (lysine demethylase 8 (putative))
- KIAA0232 (KIAA0232)
- TFCP2L1 (transcription factor CP2 like 1)
- MAP3K12 (mitogen-activated protein kinase kinase kinase 12)
- ZNF337 (zinc finger protein 337)
- BLOC1S5 (biogenesis of lysosomal organelles complex 1 subunit 5)
- METTL26 (methyltransferase like 26)
- TBC1D31 (TBC1 domain family member 31)
- PSMC1 (proteasome 26S subunit, ATPase 1)
- GRID1 (glutamate ionotropic receptor delta type subunit 1)
- KDELR2 (KDEL endoplasmic reticulum protein retention receptor 2)
- FRK (fyn related Src family tyrosine kinase)
- TOR2A (torsin family 2 member A)
- RPP21 (ribonuclease P subunit p21)
- TRAF3IP2 (TRAF3 interacting protein 2)
- CDCA3 (cell division cycle associated 3)
